Organism: Mus musculus
Source: Enrichr library HDSigDB Mouse 2021
Set type: gene signatures collected for Huntington's disease research
Resource: https://www.hdinhd.org/

Genes (672):
Ttyh3, Lypd3, Psmd14, Igsf6, Lgals3bp, H2ac13, H2ac19, Marchf6, H2bc14, Ppp1cb, Ephb2, Zdhhc13, Map3k7cl, Ctsc, Nop16, Ptpn23, Nr1d2, Dctpp1, Sqle, Dus3l, Atic, Cxcl9, Bspry, Sars2, Slco2b1,
Il20, Mcm4, B4gat1, Ptprc, Camk4, Susd1, Psmd1, Uhmk1, Tktl1, Slc38a10, Wnk1, C1qc, Ctr9, Kcna3, Poglut3, Snx8, Ugcg, Id2, Cpeb4, Prpf6, Ube2t, Serpinb9h, Cavin2, Limk1, Spin1,
Pmepa1, Psmb8, Kif20a, Son, Uqcrh, Cd38, Fyn, Sh3yl1, Kif11, Synj2, Ube2c, Mtap, Lars2, Amfr, H2bc12, Dtl, Rps21, Dido1, Wdr47, Apoc1, Phf19, Cdc42se1, Snrpd3, Glmp, Abi3,
Lbh, Herpud2, Rgs2, Pde4b, Usp5, Gngt2, Tesl2, Serp1, Cdt1, Rbbp5, Cotl1, Tbl1xr1, Cxcr4, Casp8ap2, Birc2, Lag3, Rbl2, Hnrnph1, Tmem71, Resf1, Fyttd1, Polr2e, Il27ra, Apod, Nmt2,
Slc5a8, Cluh, Slc5a3, H2bc6, Commd1, Cd84, Ptpn22, Gnl3l, Abraxas1, Ip6k2, Prg4, Cpa3, Egr1, Camk1, Trim12a, Ptma, Hnrnpa3, Kif1a, Nudt21, Cenpm, Arap2, Tnfaip3, Prkd3, Polr1c, Insig1,
Atp8b4, Lrrfip1, Ptgs2, Pcyox1, Coprs, Ipo7, Tnfaip8l1, Zscan26, Eef1a2, Hjurp, Gnl1, Tubb2a, Nbr1, Thap1, Polr2j, Trpv2, Rcn1, Renbp, Klrc1, Tnfsf13b, Alg8, Cdk1, F12, Tsc22d1, Stat1,
Cenpf, Dnajc12, Uspl1, Smarcc2, Slamf8, Utp23, Oxnad1, Tmem138, Mapkapk3, Cnn2, Them6, Virma, Ndufv2, Hsd17b14, Eng, Paxbp1, Cd82, Il19, Thop1, Itgb1, Ddit4, Mgst2, Vnn1, Rrp9, Nfx1,
Cep55, Ctsa, Lypla1, Plcb2, Nfya, Thbs1, Zfp36, Rsbn1l, Sash1, Piezo1, Bcl2l1, C2, Olig1, Mat2a, Slc17a7, Fastkd1, Mpzl2, Flcn, Capn7, Hspa2, Gk5, Cdc42se2, Ythdc1, Cd46, Ctnnb1,
Sod2, Cpt1c, Ppp3ca, Tank, Ccna2, Dlgap5, Zp3, Cks2, Tap2, Tsc22d2, Rps6ka4, Nagpa, Havcr2, G0s2, Kdm5a, Klhdc2, Pepd, Bub1b, Tpp2, Wdr26, Ccl11, Fis1, Dscc1, Hmmr, Sf1,
Ndufs8, Bpnt1, Rad51ap1, Cep68, Ckap2l, Gar1, Arhgap30, Jak1, Acy1, Rad21, Rcn2, Tomm40, Fah, Dpp9, Ikzf4, Fermt3, Ccnt1, Kntc1, Crlf3, Pik3c2a, Psme2, Pck2, Zbtb40, Dact3, H2ac4,
Arid4b, Cd44, Jchain, Cxcl5, G3bp2, Rapgef1, Cks1b, Tia1, Trip13, Mb21d2, Ppbp, C1qa, Eftud2, Pkmyt1, Man2b1, Mrpl24, Rasgrp3, Foxo1, Mcm5, Nefh, Mrfap1, Tle4, Gbp5, Marcksl1, Tpx2,
Ccnb2, Sec23a, Rps6ka3, Stxbp3, Tasor, Tnrc6c, Ntpcr, Mdm4, Epsti1, Bri3, Dpp3, Atp6v1d, Trim21, Ccnc, Exo1, Nampt, Tra2a, Ppm1b, Slc39a11, Nr2c2ap, Mxra7, Mettl26, Sdhaf3, Gpr65, Chgb,
Wdr4, Ebna1bp2, Hspe1-rs1, Nxpe3, Mt3, Hk3, Gmppa, Runx2, Zbtb21, Grwd1, H2ac23, Hp1bp3, Hps3, E2f2, Urod, Gpx3, Dusp6, Pum3, Spag5, Pole2, Pold1, Slc25a20, Bloc1s6, Cdkn2aip, Pstpip2,
Aplp2, Fcer1a, Fam76b, Sf3b1, Tm4sf1, Mtss1, Rasa2, Slc38a7, Cxcl3, Ciita, Melk, Ubac2, Tsnax, Acot7, Gimap8, Chtf8, Pfkfb3, Rmdn3, Csnk1a1, Srm, Hexim1, Dusp1, Trip6, Gins2, Tmem236,
Stk17b, P2ry10, Pde3b, Pde7a, Lap3, Amd1, Auts2, St3gal1, Samd3, Bhlhe41, Snrnp25, Uhrf1, Cdca5, Stab1, Plekhb2, Dpysl3, Ube2h, Tnfrsf10b, Slc39a6, Urm1, Tspan7, Clec2f, Pask, Nusap1, Rassf1,
Cdc42ep3, Fez1, Cdc14a, Cstf2, Cxcl10, Tmem158, Nup85, Top2a, Armcx3, H2bc21, Acap2, Cish, Arrb1, Lrpap1, Serinc3, Apex2, Mrpl15, Nufip2, Spry1, Ttc23, Fes, Sos2, Prorp, H2ac20, Bclaf3,
Lrch3, Brwd1, Pid1, Lgals9, Atrx, H2ac12, Ptms, Mapk13, Rnf41, Clec1a, Rnf122, Sptbn1, Lhfpl2, Topors, Cdca7, Usp33, Gp1bb, Rap1a, Satb1, Slc9a9, Pla2g7, Rplp1rt, Ncapg, Ipo4, Acp5,
Pdp1, Prc1, Trim6, Bcl10, Hes6, Gls, Epb41, Dcun1d1, Itprid2, Kmt2c, Fbxo32, Tut1, Ago2, Nrp1, Hpd, Slc2a8, Slc37a2, Tnrc6b, Ptch1, Batf, Cdkn3, Cdc14b, Bcl2l2, Mcm10, Sar1b,
C1qb, Gmcl1, Ifi35, Cdc20, Tbl1x, Fgf9, Med1, N4bp2l2, N4bp2, Fos, Fcer1g, Fads3, Dhrs13, Ppp4r3a, Faf1, Bub1, Atox1, Slfn5, Ets1, G6pc3, Zmym5, Igf2bp2, P2ry6, Pclaf, Rbp1,
Atxn3, Vamp5, Phf3, Gbp7, Sh3bgrl2, Rassf5, Ak2, Gng11, Shisa2, Serping1, Ilf3, Ly96, Klf12, Dhrs4, Ccm2, Ttf2, Erbin, Retreg1, Sox4, Cxcr5, Kmt5b, Aspm, Prxl2b, Dexi, Fgr,
Nrros, Ppihl, Fbln5, Cdca2, Acp2, Srrt, Pbk, Il2ra, Rfx1, Oaf, Taf7, Cpne1, Ghdc, Irf9, Desi1, Pttg1, Zkscan1, Casp8, Tmem25, Fez2, Zranb1, Galm, Dgka, Hnrnpab, Ube2s,
H2bc15, Phf20l1, Mydgf, Eef1d, Tubb2b, Cnfn, Zfand6, Ets2, Ceacam2, Fbxo6, H2aj, Sbno2, Slc5a6, Dyrk2, Rgs12, Git2, Tcn2, Nectin3, Gbgt1, Stambpl1, H3c13, Utrn, Ccnb1ip1, Irf2bp2, Trim23,
Ctsz, Fbp1, Ppdpf, Atp2a2, Klrc2, Pde4d, Slc72a1, Snap23, Aurkb, Cyb561a3, Lmnb2, Bloc1s5, Mxd1, Plk4, Jak2, Vrk3, Dusp3, Tob1, Mcm2, Mmp9, Il6st, Dkk3, Olig2, Gng2, Il24,
Ccdc34, Klhl24, Parvg, Ino80d, Ppp4r2, Rnh1, Ndn, Ccr4, Hapln3, Mgrn1, St6gal1, Prkag2, Mrpl12, Igfbp7, Plau, Rbms1, Ctnnal1, Srsf5, Hif1a, Myadm, Aff4, H2ac22, Rmi2, Nr1h3, Pmch,
Kif15, Fbxo9, Cbs, B4galt1, H2ax, Rexo5, Sptlc1, Myof, Cenpa, Micos13, Thrap3, Zbtb16, Gtf2a1, Irak2, Ube2b, Cenpe, Polq, Nol9, Pparg, Glyctk, Fxyd7, Ubd, Mis18bp1, Hemk1, Arhgap10,
Klf10, Tk1, Hsph1, Socs2, Fuom, Pou4f1, Gbp2b, Uap1l1, Wtap, Wrnip1, Nucks1, Tnik, Elmo2, Nt5dc2, Tagap, Cndp2, Arid4a, Tpsb2, Mlec, Pth2, Chchd6, Synrg, Sfmbt2, Cdca8, Map3k2,
Pcbd1, Ccl8, Hnrnpdl, Slc29a1, Plp2, Tnpo1, Ccnf, Mast4, Ccser2, Cd55, Josd2, Mad2l1, Naglu, Celf1, Slc25a22, Tnfsf13, Sytl2, Dusp2, Mef2d, Lrp8, Galr2, Tyms

Gene list: HDACi-106 Treated PBMCs From Friedreich Ataxia Patients Vs Controls GSE30933
Study: GSE30933
